Organism: Homo sapiens
Source: Harmonizome dataset NIBR DRUG-seq U2OS MoA Box Gene Expression Profiles
Set type: drug perturbation
Association: gene-drug perturbation associations by differential expression of gene following drug perturbation
Measurement: gene expression by RNA-seq

Increased expression (2):
LSM7, UQCRQ

Decreased expression (3):
TBC1D10A, CHST10, EXTL3

Gene list: BB-40-DA70_1uM
Dose=1uM, (3R)-3-[6-(2,5-difluoro-4-methylphenyl)pyridazin-3-yl]oxy-1-azabicyclo[2.2.2]octane targeting CHRNA7 (Novartis, 50939026)
Link: https://pubchem.ncbi.nlm.nih.gov/compound/50939026
